CPC003 PC3 24H-mt-21-10.0
Homo sapiens, Enrichr library LINCS L1000 Chem Pert

Set type: genes differentially expressed after treatment with a drug or compound
Resource: https://clue.io/

Up-regulated or higher (18):
DR1, COLGALT2, CYP2R1, IGHM, ASRGL1, BBS4, GYG2, BNC2, CTNNAL1, DNAI2, ATP6V1E1, FBXO9, ADRA1A, TNFAIP8, ACO2, ASB4, ITGA5, CA14

Down-regulated or lower (16):
ABCD3 ADRB2 AKT1 AURKA CD6 CGREF1 DENR DHRS2 GP9 KCNK10 NPAS2 OGT PPP1CA PSMC6 ZSCAN18 ZSCAN2
